Gene set: Bisphenol A-50 mg/kg in Corn Oil-Rat-Liver-0.25d
Species: Rattus norvegicus
Database: Enrichr library DrugMatrix
Set type: genes differentially expressed in rat or human cells and tissues after a compound
Resource: https://ntp.niehs.nih.gov/drugmatrix/

Up-regulated or higher (309):
Selenop, Lage3, Grpel1, C1qc, Unc5a, Lurap1l, Cyp2e1, Cbr4, Csrp1, Rpsa, Amacr, Rpl39, Atp5mc1, Ube2b, Npy, Sec23b, Stac3, Hacl1, Inhbe, Psmc2, Hoga1, Adora3, Mcrip2, Timm10, Gdf15,
Glod5, Cyp2c11, Sult1e1, Rack1, Cks1b, RGD1561181, Kmt2b, Cmc1, Prdx4, Cyp2a2, Sds, Cdc50a, Degs1, Sult2a1, Dmac1, Pnp, Rtcb, Med21, Pfkfb1, Ivns1abp, Atp5mc2, Tm4sf4, Serping1, Txndc12, Mrpl41,
Prodh2, Hsd17b6, Pgcka1, Serpina3c, Mrpl16, Fmo3, Psmb7, Baat, Cox5a, Gls2, Mrps23, Rps17, Gmcl1, Slc25a10, Adh4, Cldn3, Tmem14c, Kdelr1, Cfi, Col18a1, Slc25a33, Tmem223, Sdhd, Adra1b, Hpn,
Tp53i13, Slc2a2, Mgst1, Serpina3m, Larp4b, Atp5mf, Acat1, Selenof, Glyatl2, Cdo1, Mrpl53, Eci3, Babam2, Gamt, Ptpn21, Smad5, Sdf2l1, Eif4a1, Rpl10, Sfr1, Ugt2b15, Acads, Cnn3, Gdi2, Rbis,
Alcam, Esd, Uso1, Cox7b, Pdcd2, Tbce, Gch1, Dpyd, Os9, Arhgap21, Pfdn5, Pop5, Pdk1, Lsr, Nlgn2, Uqcrc2, Bri3, Akr7a3, Dnajc15, Rpl35a, Klkb1, Lmbrd1, Pfdn1, Gys2, Fndc3a,
Tnfsf12, Pah, Myh9, Selenbp1, Azgp1, Cyp2c22, Tmed7, Retreg1, C4bpb, Mtarc1, Sult1a1, CES5, Akr1c14, Cops4, Map2k5, Tmt1a, Polr2i, Cept1, Sec11a, Apoa2, Hspe1, Osgin1, Yipf5, Tacr1, Rps15,
Cmbl, Eif2s1, Pts, Rab11a, Slc10a1, Iah1, Slc4a1ap, Herpud1, Anxa1, Ibsp, Selenow, Araf, Btf3, Ppif, Serpina10, Pcmtd2, Use1, Mbl1, Srd5a1, Rps3a, Isca2, Rbp1, Rnf103, Mtss1, Dapk1,
Klf9, Srm, Emc3, Dstn, Snrnp25, Cnppd1, Naxe, Mat2b, Dusp11, Aadac, Cd74, Ostf1, Mpc1, Ak3, Mst1, Gne, Uxt, Hao2, Stat2, Tyrobp, Mrpl32, Rpl6, LOC679725, Acaa2, Tbca,
Hp, Psmb3, Cyp2f4, Timm8a1, Hrg, SULT1C1, Psme4, Lamtor2, Sar1b, Ca5a, Inmt, Orm1, Hspb8, Pkp2, Hmga2, Marchf6, Vps25, Ftcd, Cyp1a2, Wdr12, Nr0b2, Gnmt, Stap2, Cfap20, Tmem205,
Cops9, Hsd17b2, Ankrd46, Enpp2, Jade1, Dnaja2, Isca1, Tns1, Ugp2, Il33, Cyp3a18, Asgr2, Mrps7, Rpl10a, Rbm8a, Arf5, Hprt1, Rpl32, Rnf139, Msrb1, Nfib, Rab5if, Fgb, Uba2, Uqcrh,
Plpbp, Dcxr, Cstb, LOC100910973, Rps10, Nptxr, Retsat, Cyp4f6, Gcgr, Fmo5, Pcca, Ccdc126, Pecr, Hdip1, Aspg, Il1rap, Sert1, Usp2, Emc2, Nr1i2, Slc37a4, Ahcy, Cope, Capn15, Golga5,
Rps19, F5, Mrpl9, Pdcd6ip, Erlin1, Aox1, Faap24, Pklr, Rpl12, Akr1d1, Usp3, Rbm10, Uox, Yrdc, Slc22a18, LOC120101643, Khk, Ubl3, Ppa1, Tspan12, Ltap1, Gnpnat1, Gclm, Popdc2, Sertad1,
Slc38a3, Nherf1, Fgf9, RGD1563521, Psmb4, Bsg, Vegfa, Pbld1, Rps20

Down-regulated or lower (291):
Ndufaf8, Acaa1b, Slc6a13, Tgm2, Plg, C9, Kat2b, Itih4, Pmvk, Tubb4b, Litaf, Akr1a1, Pigr, Fmo1, Coa5, Prkd3, Acadm, Ppp2cb, Anapc5, Pkdcc, Gsta2, Etfb, Kank1, Vtn, Mrps16,
Tmbim6, Myd88, Fasn, Ndufs2, Zfand6, Pccb, Dab2ip, Ubqln1, Acp2, Atp5f1d, Hmgcs1, Thada, Mat1a, Vdac2, Lypla2, Znrf1, LOC685548, Rps6, Xpo7, Cpn1, Tmem183a, Thap3, Sod1, Ebpl, C18h18orf32,
F10, Lhpp, Ppcs, Rida, Apoa1, Hmgn1, Fzd5, Akap4, Cisd1, St3gal6, Ddc, Ndufb11, Nr1h3, Ccdc47, Sumo3, Crat, Atp5f1a, Id2, Mrps35, Mgmt, Cp, Plekhb1, Fbxo9, Ang, Txn1,
Asic3, Glul, Rps8, Carhsp1, Plau, Cisd3, Slc16a1, Mtarc2, Lamp2, C1s, Cavin3, Pdia3, Idi1, Pgam1, Gk, Acadl, Avpr1a, Ei24, Prdx1, Wfdc2, Crot, Maf1, Rnase4, Psmc1, Ephx2,
Gc, Lamtor4, Rnf8, Comt, Fabp1, Upb1, Anp32a, Cdc42, Mrpl17, Hadh, Rps11, Slc22a7, Fam162a, Samm50, Ces1c, Swi5, Tspan31, Tmem126a, Septin9, Dpys, Aldh6a1, Tsc22d1, Atp5f1c, Bola3, Pck1,
Hspa5, Lcat, Cd63, Laptm4b, Anapc11, Ppp1r3c, Mrps12, Tle5, LOC302085, RGD1564906, Fads1, Icam1, Txnip, Slc27a2, Cxcl12, Amfr, Psmd11, Nsdhl, Slc5a7, Tob2, Spp2, Pemt, Cth, H1f0, Nrep,
Ndufs7, Tmem176a, Hhex, Gstt3, Insig2, Masp2, Ehhadh, Pxmp4, Pnrc1, G0s2, Manba, Nr1h4, Rraga, Gbe1, Gckr, Apcs, Proc, Sdc2, Ndufa3, Kctd6, Cib2, Cycs, Mrfap1, Ppdpf, Sft2d2,
Gars1, Cpt1a, Pttg1ip, Dlc1, Plpp3, Stard10, Shfl, Acadvl, Pgrmc2, Camk1, Copb2, Gck, Decr1, Pgap6, Lhfpl3, Plbd1, Clu, Atp5pb, Kynu, Cyp7a1, Scp2, Ctsh, Prelid1, Serpind1, Serpina3n,
Xirp1, Apoa5, Rnf10, Kcna2, Rab38, Slc40a1, Sdhb, Park7, Pon1, Alb, Adtrp, Cd302, Ldhal1, Slc25a20, Cib1, Acox1, Tsku, S100b, Dgat2, Srsf5, Itih3, Psmg1, Fabp7, Ldha, Bach1,
Depp1, Tpt1, Mif, RGD1565157, Lipc, Grhpr, Zfp36l1, Hnrnpk, Man1a1, Cyp2c6, Dram2, Acox2, G6pc1, Aldh3a2, Ca3, Arg1, Slc38a2, Rheb, Cideb, Rdh7, HSD3B, Pxmp2, Ndufb7, Cr1l, Gsta3,
Slc8a2, Acsl4, LOC120102456, Aifm1, Smpd1, Cyp51, C13h1orf115, Asgr1, Wbp1l, Timm23, Optn, Fth1, Cpb2, Ccl6, Wdr83os, Echs1, Rpl18, Mgat4b, Srsf11, Calm3, Nit1, Ttc13, Cd14, Tfrc, Chpt1,
Arhgef19, Sigmar1, Msmo1, Lrpprc, Apoc1, Acly, Adipor2, Canx, Alad, Snw1, Clpx, Rcbtb2, Phb2, Adi1, Pabir1, Nudt4
